Organism: Homo sapiens
Source: Enrichr library LINCS L1000 Chem Pert
Set type: genes differentially expressed after treatment with a drug or compound
Resource: https://clue.io/

Up-regulated or higher (80):
- ABCA1 (ATP binding cassette subfamily A member 1)
- ABCA5 (ATP binding cassette subfamily A member 5)
- ABCA6 (ATP binding cassette subfamily A member 6)
- ACHE (acetylcholinesterase (Yt blood group))
- ADRA1A (adrenoceptor alpha 1A)
- AOX1 (aldehyde oxidase 1)
- APBB2 (amyloid beta precursor protein binding family B member 2)
- APMAP (adipocyte plasma membrane associated protein)
- APOBR (apolipoprotein B receptor)
- ARHGDIA (Rho GDP dissociation inhibitor alpha)
- ASRGL1 (asparaginase and isoaspartyl peptidase 1)
- ATN1 (atrophin 1)
- ATP2B3 (ATPase plasma membrane Ca2+ transporting 3)
- AURKA (aurora kinase A)
- C2orf68 (chromosome 2 open reading frame 68)
- CBLL1 (Cbl proto-oncogene like 1)
- CCKAR (cholecystokinin A receptor)
- CCNH (cyclin H)
- CD209 (CD209 molecule)
- CD44 (CD44 molecule (IN blood group))
- CD84 (CD84 molecule)
- CDC5L (cell division cycle 5 like)
- CDHR1 (cadherin related family member 1)
- CEP76 (centrosomal protein 76)
- CMAS (cytidine monophosphate N-acetylneuraminic acid synthetase)
- CNDP2 (carnosine dipeptidase 2)
- CRBN (cereblon)
- CREB3L1 (cAMP responsive element binding protein 3 like 1)
- CRYGB (crystallin gamma B)
- CTNNAL1 (catenin alpha like 1)
- CTSS (cathepsin S)
- CTSZ (cathepsin Z)
- CYCS (cytochrome c, somatic)
- DUSP7 (dual specificity phosphatase 7)
- ERLIN1 (ER lipid raft associated 1)
- FBXO7 (F-box protein 7)
- FERMT2 (FERM domain containing kindlin 2)
- FRMPD4 (FERM and PDZ domain containing 4)
- FRS2 (fibroblast growth factor receptor substrate 2)
- GAPDH (glyceraldehyde-3-phosphate dehydrogenase)
- GYS1 (glycogen synthase 1)
- H2BC8 (H2B clustered histone 8)
- HILPDA (hypoxia inducible lipid droplet associated)
- HMBS (hydroxymethylbilane synthase)
- IFT122 (intraflagellar transport 122)
- ITGA10 (integrin subunit alpha 10)
- ITPK1 (inositol-tetrakisphosphate 1-kinase)
- ITSN1 (intersectin 1)
- KANSL1L (KAT8 regulatory NSL complex subunit 1 like)
- KAZN (kazrin, periplakin interacting protein)
- KCNK5 (potassium two pore domain channel subfamily K member 5)
- KIF1B (kinesin family member 1B)
- KIF2A (kinesin family member 2A)
- KLC2 (kinesin light chain 2)
- KRT4 (keratin 4)
- LETM1 (leucine zipper and EF-hand containing transmembrane protein 1)
- LGALS8 (galectin 8)
- LHX1 (LIM homeobox 1)
- LILRA6 (leukocyte immunoglobulin like receptor A6)
- LSM14A (LSM14A mRNA processing body assembly factor)
- MACF1 (microtubule actin crosslinking factor 1)
- MVB12B (multivesicular body subunit 12B)
- NEMP1 (nuclear envelope integral membrane protein 1)
- NR3C1 (nuclear receptor subfamily 3 group C member 1)
- NTRK2 (neurotrophic receptor tyrosine kinase 2)
- OGG1 (8-oxoguanine DNA glycosylase)
- PPWD1 (peptidylprolyl isomerase domain and WD repeat containing 1)
- PRPF18 (pre-mRNA processing factor 18)
- PRPF4 (pre-mRNA splicing tri-snRNP complex factor PRPF4)
- RAD50 (RAD50 double strand break repair protein)
- RPAP1 (RNA polymerase II associated protein 1)
- SNHG20 (small nucleolar RNA host gene 20)
- SOX11 (SRY-box transcription factor 11)
- ST3GAL5 (ST3 beta-galactoside alpha-2,3-sialyltransferase 5)
- TAPBPL (TAP binding protein like)
- TBC1D1 (TBC1 domain family member 1)
- TNFRSF25 (TNF receptor superfamily member 25)
- TNK2 (tyrosine kinase non receptor 2)
- UTP25 (UTP25 small subunit processome component)
- WASHC4 (WASH complex subunit 4)

Down-regulated or lower (99):
- ELN (elastin)
- ARID1A (AT-rich interaction domain 1A)
- C1QBP (complement C1q binding protein)
- DOCK6 (dedicator of cytokinesis 6)
- IL22RA1 (interleukin 22 receptor subunit alpha 1)
- ERBIN (erbb2 interacting protein)
- PGAM1 (phosphoglycerate mutase 1)
- MARK1 (microtubule affinity regulating kinase 1)
- OR10J1 (olfactory receptor family 10 subfamily J member 1)
- DHDDS (dehydrodolichyl diphosphate synthase subunit)
- ZRSR2 (zinc finger CCCH-type, RNA binding motif and serine/arginine rich 2)
- PPP2R3B (protein phosphatase 2 regulatory subunit B''beta)
- ALDH3A2 (aldehyde dehydrogenase 3 family member A2)
- HBS1L (HBS1 like translational GTPase)
- APBB1 (amyloid beta precursor protein binding family B member 1)
- ZNHIT1 (zinc finger HIT-type containing 1)
- LYRM1 (LYR motif containing 1)
- DKC1 (dyskerin pseudouridine synthase 1)
- TEDC2 (tubulin epsilon and delta complex 2)
- ARHGAP1 (Rho GTPase activating protein 1)
- NOS2 (nitric oxide synthase 2)
- CUL5 (cullin 5)
- ZNF83 (zinc finger protein 83)
- LINC00588 (long independently transcribed non-coding RNA 588)
- ZSCAN12 (zinc finger and SCAN domain containing 12)
- GABRA6 (gamma-aminobutyric acid type A receptor subunit alpha6)
- DPT (dermatopontin)
- IGSF9B (immunoglobulin superfamily member 9B)
- ATF4 (activating transcription factor 4)
- DICER1 (dicer 1, ribonuclease III)
- DHRS2 (dehydrogenase/reductase 2)
- COL4A3 (collagen type IV alpha 3 chain)
- ATP6V0E1 (ATPase H+ transporting V0 subunit e1)
- ZP2 (zona pellucida glycoprotein 2)
- ZNF492 (zinc finger protein 492)
- C5 (complement C5)
- ZWINT (ZW10 interacting kinetochore protein)
- PSMB10 (proteasome 20S subunit beta 10)
- NOP14-AS1 (NOP14 antisense RNA 1)
- HTR3A (5-hydroxytryptamine receptor 3A)
- NUCB1 (nucleobindin 1)
- SRCAP (Snf2 related CREBBP activator protein)
- CD320 (CD320 molecule)
- ZNF821 (zinc finger protein 821)
- DDX19A (DEAD-box helicase 19A)
- KDM3A (lysine demethylase 3A)
- CLDN14 (claudin 14)
- CASP1 (caspase 1)
- ZNRF4 (zinc and ring finger 4)
- GLP2R (glucagon like peptide 2 receptor)
- L1TD1 (LINE1 type transposase domain containing 1)
- ZPBP (zona pellucida binding protein)
- CD7 (CD7 molecule)
- ANKRA2 (ankyrin repeat family A member 2)
- XK (X-linked Kx blood group antigen, Kell and VPS13A binding protein)
- ZNHIT6 (zinc finger HIT-type containing 6)
- CSNK2A1 (casein kinase 2 alpha 1)
- L1CAM (L1 cell adhesion molecule)
- IL17RC (interleukin 17 receptor C)
- BCAR3 (BCAR3 adaptor protein, NSP family member)
- ITGB5 (integrin subunit beta 5)
- BABAM2 (BRISC and BRCA1 A complex member 2)
- ATG3 (autophagy related 3)
- CSF2RA (colony stimulating factor 2 receptor subunit alpha)
- CACNB1 (calcium voltage-gated channel auxiliary subunit beta 1)
- BAHD1 (bromo adjacent homology domain containing 1)
- SBSPON (somatomedin B and thrombospondin type 1 domain containing)
- TAF4 (TATA-box binding protein associated factor 4)
- CCNC (cyclin C)
- ADGRB1 (adhesion G protein-coupled receptor B1)
- CETN1 (centrin 1)
- ACKR4 (atypical chemokine receptor 4)
- DKK3 (dickkopf Wnt signaling pathway inhibitor 3)
- ZNHIT2 (zinc finger HIT-type containing 2)
- ZNF862 (zinc finger protein 862)
- HES1 (hes family bHLH transcription factor 1)
- CYP4B1 (cytochrome P450 family 4 subfamily B member 1)
- CACNG4 (calcium voltage-gated channel auxiliary subunit gamma 4)
- ZNF79 (zinc finger protein 79)
- OGDH (oxoglutarate dehydrogenase)
- AGXT (alanine--glyoxylate aminotransferase)
- CSGALNACT2 (chondroitin sulfate N-acetylgalactosaminyltransferase 2)
- IGSF3 (immunoglobulin superfamily member 3)
- ADRB3 (adrenoceptor beta 3)
- DDR2 (discoidin domain receptor tyrosine kinase 2)
- DDX49 (DEAD-box helicase 49)
- ZNHIT3 (zinc finger HIT-type containing 3)
- ZNF787 (zinc finger protein 787)
- ARHGAP35 (Rho GTPase activating protein 35)
- RPS6KB1 (ribosomal protein S6 kinase B1)
- PYCR1 (pyrroline-5-carboxylate reductase 1)
- NOLC1 (nucleolar and coiled-body phosphoprotein 1)
- ATP2A3 (ATPase sarcoplasmic/endoplasmic reticulum Ca2+ transporting 3)
- AFF1 (ALF transcription elongation factor 1)
- LHFPL6 (LHFPL tetraspan subfamily member 6)
- SYDE1 (synapse defective Rho GTPase activating protein 1)
- CACNG5 (calcium voltage-gated channel auxiliary subunit gamma 5)
- ZNF783 (zinc finger protein 783)
- ATP5PF (ATP synthase peripheral stalk subunit F6)

Gene set: CPC004 HA1E 6H-phenolphthalein-10.0
